ML264_Hs 766T
Homo sapiens, Harmonizome dataset Tahoe Therapeutics Tahoe 100M Perturbation Atlas

ML264 perturbation in Hs 766T cell line (Tahoe Therapeutics)

Set type: drug perturbation
Association: gene-drug perturbation associations by differential expression of gene following drug perturbation
Measurement: gene expression by RNA-seq

Increased expression (100):
NFATC2 CD44 MACF1 LMO7 PDE4D PALM2AKAP2 MBNL2 SMAD3 MYH9 EXT1 CEMIP CLU ITGA2 EEF1A1 APLP2 HNRNPA2B1 DSCAM HIVEP2 ASPH FAM107B TGM2 TPM3 SIK3 CANX FNDC3B
MCL1 PLEC RIN2 PPP1R15A STC1 ARRDC3 MYOF SEPTIN9 AKAP13 TPT1 ANO6 ANKRD28 RFX2 KIAA1217 HSPA8 ZC3HAV1 JMJD1C IFIT2 EEF2 NPM1 PCCA ANXA1 MSN FNIP1 NAB1
KMT2E ARHGAP21 TXNIP CEP250 GOLGB1 PRELID2 BNIP3L HSP90AA1 RPS2 NAMPT DDX3X DST DHRS3 RFX3 SPTAN1 VPS13B ZSWIM6 VMP1 ANKRD33B CYSTM1 NAV2 HSP90AB1 SOD2 PPFIBP1 PTPN1
HUWE1 PABPC1 BARX2 ADAR NR3C1 ASXL1 KLF5 CUL4B SEMA3C IL6ST NUMA1 CSNK1A1 SVIL RPL7 CTNNA1 CAPRIN1 HSPA9 SPTBN1 SFPQ TRIP12 UBE2H EIF4A2 ESYT2 CDK17 RAI14

Decreased expression (100):
TIMP3, CD55, IL1RAPL1, FLNB, TMSB10, GAPDH, NDRG1, TRIO, HSPG2, POTEF, S100A10, LOC112694756, PODXL, IGF2, GNAS, PHLDB2, LDHA, LAMA5, SH3BGRL3, CAV1, SQLE, PTMA, KCNMA1, ABI3BP, ALCAM,
H1-0, PDLIM5, RPS24, CDH11, DPYD, EPB41L1, PALLD, MT1X, PSD3, MEF2A, FUT8, PKM, F3, FSCN1, IFITM3, HSPA5, MUC5AC, HMGA1, THBD, EGR1, ARPC5, PPDPF, TMEM165, ANO1, S100A6,
RPS21, SULF1, CSNK1E, RPL34, SULF2, RPL35A, LRRC8A, ACTN4, PFN1, MBOAT2, TMSB4X, FTL, MINDY2, LMNA, WASF2, RPLP1, GUK1, SLC35F3, ERGIC1, FOSL1, EPHA2, S100A2, CYB5R3, ADAMTS6, S100A11,
YWHAB, SERTAD2, PNISR, ARF1, KRT17, RABGAP1L, ITGB4, RPLP0, S100A4, CAVIN1, LMAN1, FOXO3, HERC4, RPL11, P4HB, RBPJ, PPARG, MDK, RPS25, RPL32, LY6E, ZFP36L1, OXR1, TAGLN2, IBTK
